Organism: Homo sapiens
Source: Harmonizome dataset LINCS L1000 CMAP Signatures of Differentially Expressed Genes for Small Molecules
Set type: small molecule perturbation
Association: gene-small molecule associations by differential expression of gene following small molecule perturbation
Measurement: gene expression by L1000 assay

Increased expression (72):
- 1060P11.3
- AKAP12 (A-kinase anchoring protein 12)
- ANKRD10 (ankyrin repeat domain 10)
- AQP1 (aquaporin 1 (Colton blood group))
- ARID4B (AT-rich interaction domain 4B)
- ASS1 (argininosuccinate synthase 1)
- ATF3 (activating transcription factor 3)
- AUTS2 (activator of transcription and developmental regulator AUTS2)
- BAG3 (BAG cochaperone 3)
- BGN (biglycan)
- BTG2 (BTG anti-proliferation factor 2)
- C1orf56 (chromosome 1 open reading frame 56)
- C7 (complement C7)
- CADM1 (cell adhesion molecule 1)
- CCN1 (cellular communication network factor 1)
- CDH11 (cadherin 11)
- CLIC4 (CLIC family member 4)
- CLU (clusterin)
- COL1A1 (collagen type I alpha 1 chain)
- COL6A1 (collagen type VI alpha 1 chain)
- DNAJB1 (DnaJ heat shock protein family (Hsp40) member B1)
- DUSP1 (dual specificity phosphatase 1)
- EGR1 (early growth response 1)
- EGR2 (early growth response 2)
- EGR3 (early growth response 3)
- FCER1A (Fc epsilon receptor Ia)
- FGF9 (fibroblast growth factor 9)
- FHL2 (four and a half LIM domains 2)
- FOLR1 (folate receptor alpha)
- FOS (Fos proto-oncogene, AP-1 transcription factor subunit)
- FOSB (FosB proto-oncogene, AP-1 transcription factor subunit)
- GADD45A (growth arrest and DNA damage inducible alpha)
- GADD45B (growth arrest and DNA damage inducible beta)
- GEM (GTP binding protein overexpressed in skeletal muscle)
- GSE1 (Gse1 coiled-coil protein)
- H2BC8 (H2B clustered histone 8)
- HBB (hemoglobin subunit beta)
- HLA-DQA1 (major histocompatibility complex, class II, DQ alpha 1)
- HMOX1 (heme oxygenase 1)
- HSPA6 (heat shock protein family A (Hsp70) member 6)
- HSPB1 (heat shock protein family B (small) member 1)
- HSPH1 (heat shock protein family H (Hsp110) member 1)
- ID2 (inhibitor of DNA binding 2)
- IER5 (immediate early response 5)
- IGL (immunoglobulin lambda locus)
- JUN (Jun proto-oncogene, AP-1 transcription factor subunit)
- JUNB (JunB proto-oncogene, AP-1 transcription factor subunit)
- KDM6B (lysine demethylase 6B)
- MSMB (microseminoprotein beta)
- MYC (MYC proto-oncogene, bHLH transcription factor)
- NFKBIA (NFKB inhibitor alpha)
- NR4A1 (nuclear receptor subfamily 4 group A member 1)
- NR4A2 (nuclear receptor subfamily 4 group A member 2)
- PPP1R15A (protein phosphatase 1 regulatory subunit 15A)
- RGS16 (regulator of G protein signaling 16)
- RGS2 (regulator of G protein signaling 2)
- RHOB (ras homolog family member B)
- S100A8 (S100 calcium binding protein A8)
- S100P (S100 calcium binding protein P)
- SERPINH1 (serpin family H member 1)
- SFN (stratifin)
- SHC1 (SHC adaptor protein 1)
- SPARCL1 (SPARC like 1)
- STK10 (serine/threonine kinase 10)
- TARP (TCR gamma alternate reading frame protein)
- TFF3 (trefoil factor 3)
- VCAM1 (vascular cell adhesion molecule 1)
- VEGFA (vascular endothelial growth factor A)
- WSB1 (WD repeat and SOCS box containing 1)
- XIST (X inactive specific transcript)
- ZC3H11A (zinc finger CCCH-type containing 11A)
- ZFP36 (ZFP36 zinc finger CCCH-type)

Decreased expression (27):
- AKAP7 (A-kinase anchoring protein 7)
- ALOX5 (arachidonate 5-lipoxygenase)
- CBR3 (carbonyl reductase 3)
- CITED2 (Cbp/p300 interacting transactivator with ED-rich tail 2)
- COL5A2 (collagen type V alpha 2 chain)
- CYP1B1 (cytochrome P450 family 1 subfamily B member 1)
- DDX3Y (DEAD-box helicase 3 Y-linked)
- DNAJC15 (DnaJ heat shock protein family (Hsp40) member C15)
- EIF1AY (eukaryotic translation initiation factor 1A Y-linked)
- EMX2 (empty spiracles homeobox 2)
- FABP7 (fatty acid binding protein 7)
- FBN1 (fibrillin 1)
- IL13RA2 (interleukin 13 receptor subunit alpha 2)
- IMP3 (IMP U3 small nucleolar ribonucleoprotein 3)
- MID1 (midline 1)
- PLAAT3 (phospholipase A and acyltransferase 3)
- POSTN (periostin)
- PSPH (phosphoserine phosphatase)
- PTX3 (pentraxin 3)
- QPCT (glutaminyl-peptide cyclotransferase)
- RPS4Y1 (ribosomal protein S4 Y-linked 1)
- SUV39H1 (SUV39H1 histone lysine methyltransferase)
- TFRC (transferrin receptor)
- TMEM47 (transmembrane protein 47)
- TRAPPC3 (trafficking protein particle complex subunit 3)
- TSPAN3 (tetraspanin 3)
- ZNF185 (zinc finger protein 185 with LIM domain)

Gene set: BRD-K03857568_1-Methyl-3-nitro-4-p-tolylsulfanyl-1H-quinolin-2-one BRD-K03857568_A375_6.0_h_10.0_um
